B3GNT5
Homo sapiens, Harmonizome dataset LINCS L1000 CMAP CRISPR Knockout Consensus Signatures

UDP-GlcNAc:betaGal beta-1,3-N-acetylglucosaminyltransferase 5. This gene encodes a member of the beta-1,3-N-acetylglucosaminyltransferase family. This enzyme is a type II membrane protein. It exhibits strong activity to transfer GlcNAc to glycolipid substrates and is identified as the most likely candidate for lactotriaosylceramide synthase. This enzyme is essential for the expression of Lewis X epitopes on glycolipids. [provided by RefSeq, Jul 2008] (NCBI Entrez Gene Database, 84002)

Link: https://ncbi.nlm.nih.gov/gene/84002
Set type: gene perturbation
Association: gene-gene associations by differential expression of gene A following perturbation of gene B
Measurement: gene expression by L1000 assay

Increased expression (250):
DLK1 RPS4Y1 TMEM158 EIF1AY HS2ST1 SPARC STXBP2 NTS LTF KDM5D CSRP3 DCXR AQP9 TCEAL9 HERPUD1 MYBPC1 SLC5A6 PRKACB BCHE AK4 PRKCA GGH PCP4 ITK ITGB3BP
BIRC5 GPM6B RPA3 KLRB1 NIPSNAP2 SAMSN1 CHN1 CD99 BPHL CD48 IFT52 PDE4B MLF1 ECI2 TLR4 PBX1 POLE2 FBXO11 GSTO1 NSL1 FABP1 GPM6A GYPC FABP7 CHI3L2
HSDL2 NRGN KYAT3 LGALS13 TSPAN6 LYZ CDC42 JCHAIN COCH CD52 SUB1 ITGAE BCL11B FBXO5 CHKB FMO5 CDCA4 PCSK1 PSPH NDN CCR7 EFHC2 IGFBP2 GPR65 DEFA5
DYNLT1 ARID4A SLC22A4 ACAT2 ZBTB18 KIF20A NUCKS1 ARRB2 PRIM1 IGFBP1 NDUFB5 CD2 MAP2K6 SPC25 PLGRKT PTPRZ1 BNIP3L S100A7 EIF3I SELENOP CDC25C NUP37 TMEM38B SKIC8 DPYSL3
PRAME RLIG1 MSMO1 RSL24D1 TYRP1 APIP DNAJC12 SELL HEY1 TMEM106B F2R TMEM14B RPS5 HPF1 FCN1 ERAP2 RAD51AP1 DAXX WWOX TMEM100 DPH5 COPS4 LMNB1 TBC1D15 ATP5PD
ACP3 GPSM3 COL1A2 ADRA2A FNTA TDO2 AGR2 KRCC1 CCNA2 METRN ZNF184 SERPINB9 EPAS1 SLC26A3 ADH5 NQO2 IDH2 PPP1R2 ADSL SDHAF3 ACP6 ERGIC3 PEX12 DIRAS3 C1orf115
POMZP3 MS4A1 TUBB2A LEF1 FABP6 OIP5 SLC15A2 GAD1 HADHA APOC1 GIMAP5 PPA2 H2AC25 DCK LAGE3 ALDH6A1 GEMIN2 ZBED8 ZNF226 COMMD8 MEN1 FKBP14 PLP1 HMMR THYN1
COMMD10 HAT1 DEK RUBCNL STAT3 PLCB1 NR1D2 BMP4 ZCCHC10 DRC9 CHPT1 EFCAB11 LAPTM4B TXNDC9 CPVL HAUS4 GMFG DDX3Y GCAT PFDN5 PRDX4 NME4 DMAC2L MPO RNASEH2A
PSMD10 MRPS18B RBM3 CD3E ACTL6A BAALC NEK2 ADORA2B GINS1 SLC26A2 PLP2 CETN2 CST3 PDGFRA POLE3 APOBEC3B NSG1 ATRAID ABHD10 MAD2L1 SLC35A3 COX7B CNR1 GCHFR SPTSSA
GRB7 SMARCD2 GFAP YEATS4 NTAQ1 MAT2B CNOT8 RAD23B BACE2 ADPRM PPP1CB PDLIM3 TTTY15 EXTL2 SAR1B MSX1 NEIL3 A2M DLEU1 TMSB15A PRR15L OXSM EIF4E GOLPH3L AKAP7

Decreased expression (250):
HSPA1A, KRT14, XIC, MAP7, PLAAT3, GPRC5A, NEAT1, CRYAB, AKR1C2, AKR1C1, MIR22HG, AMOTL2, ADIRF, SIK1, FIS1, PLK2, PEG10, IRS1, SFRP4, KRT17, CCN2, RND3, SGK1, GPNMB, MX1,
PTGER4, BMP2, NOTCH1, IGFBP6, FOSB, MCM2, DUSP5, CUX1, HSPB8, RHOD, GOLGA8A, DYNLL1, ADCY9, GAREM1, LAMC2, NRCAM, PPFIA1, CDA, CDKN1A, AKAP9, TXNRD1, TGFA, DDX3X, SPRED2, EGR1,
SLC38A1, PERP, GADD45A, CLTB, AMIGO2, NELL1, KMT5B, MET, IFI27, PHACTR2, DOCK9, MFAP5, GOLGA8H, AREG, OLFML2A, MGLL, MYOF, TTC39A, HSPH1, ZBED2, SLC20A1, PLXND1, GSTP1, G0S2, SCPEP1,
STX3, NAV2, FLRT3, RGS16, H2BC5, SASH1, STK26, SMAD7, NPIPB3, AKR1B10, TIPARP, RGS5, PXDN, LYN, KRT16, INPP4B, DDX21, MICAL1, MYO1B, SIRPA, KDM6A, XPO7, IFI44L, GSN, SMURF1,
SLC6A14, CEACAM6, EXT1, CLEC3B, SLC2A6, LTBP2, PHLDA2, ADGRF5, ITSN2, CPT1A, KLF6, FRMD4B, PNN, RTN4, LIPG, DNAJB2, PPP1R15A, CDV3, NDRG1, SETBP1, LAMB3, IGF1R, KIAA0930, TM4SF1, EPHA2,
COG7, SH3BP4, STS, SULT1C2, AHNAK, TAGLN, KANK1, SLPI, SQSTM1, EIF4G1, IPO13, TCTA, CXCL2, EIF4G3, RAP1GAP2, SPATS2L, DNAJC2, KDM2A, TFPI2, LPCAT1, AKR1C3, SPRR3, RFTN1, MAST4, FNDC3B,
NR4A2, DTX4, JAK1, PTK2B, STC2, GAS6, WARS1, COXFA4L2, IFIT3, SUPV3L1, CTSD, PBX3, JMJD1C, HERC1, ANGPTL4, CTSL, CXCL9, BLNK, TENT5A, KLK10, HSPA6, ARHGEF7, OGT, ACTN4, DKFZP586I1420,
BST2, PRSS23, ISG15, SLC39A6, MPRIP, GDF15, IFIT1, NOTCH2NLA, TRRAP, UCHL1, TGM2, UBA1, CTSZ, CMAHP, MAT2A, RBM47, IRAG2, FGFBP1, GDPD3, TJP2, FHL2, CCN3, COL14A1, COMP, KCNJ15,
ELN, EPS8L2, RABEP2, SMC1A, ASAP2, TPM1, SLCO3A1, NUDT9, MVP, LAMP1, PALLD, SLC31A2, GPX3, ADAMTS1, IGFBP5, ADGRE5, MSN, PKD1P1, MYO1E, GLA, BIK, LIMCH1, ZNF160, AKR1B1, FSTL3,
SNRNP70, TRIP6, SRRT, CRABP2, TPD52L1, BAZ2B, RIN2, VEGFA, KRT6A, SENP6, PTPRK, PCDH17, OGA, GAB2, RBM25, GRK5, PKD2, ERMP1, CAV1, ALAS1, COL16A1, CXCL11, REXO2, ATP8B1, NACAD
